# Mitoxantrone (dihydrochloride)_MIA PaCa-2

Organism: Homo sapiens
Source: Harmonizome dataset Tahoe Therapeutics Tahoe 100M Perturbation Atlas
Set type: drug perturbation
Association: gene-drug perturbation associations by differential expression of gene following drug perturbation
Measurement: gene expression by RNA-seq

Mitoxantrone (dihydrochloride) perturbation in MIA PaCa-2 cell line (Tahoe Therapeutics)

Increased expression (100):
TP63, VIM, DST, CD44, SEMA3A, DPYD, PRELID2, ZDHHC14, BIRC3, DLG1, PARP14, NFAT5, CADM2, CFAP299, RAD51B, EPHA4, PSD3, HDAC9, ZBTB38, WARS1, GBE1, SDC4, FTL, VEGFC, NPAS2,
RIGI, GAPDH, FER, IQCJ-SCHIP1, FMNL2, RASSF8, MBNL2, RUNX1, RNF213, EHBP1, NFKBIA, SP100, ZNF638, CSMD3, ESYT2, CHD9, SPIDR, MYOF, ANKIB1, DOCK1, TAS2R14, IMMP2L, EGFR, EIF2AK2, VCL,
HERC4, PMEPA1, TTC3, JUN, NAV2, PDE8A, PARD3, ENO1, RB1, TSC22D1, ADGRG6, LPP, SMYD3, IGF1R, SMCHD1, AGAP1, AKAP9, SYNE2, POLA1, ZBTB20, HDAC8, ATM, KCNMA1, OSBPL8, PALM2AKAP2,
B2M, EXOC4, BPTF, H1-0, INTS6, PLIN2, FAF1, TNS3, PDGFC, TTC28, PLK2, PDE10A, PARP9, PRKCE, PHLDA1, CUX1, HIVEP2, FTO, FOSB, CEP128, BABAM2, AKAP12, FBXL17, PPP1R15A, ANXA2

Decreased expression (100):
- TM4SF1 (transmembrane 4 L six family member 1)
- TXNRD1 (thioredoxin reductase 1)
- HSPA5 (heat shock protein family A (Hsp70) member 5)
- NPM1 (nucleophosmin 1)
- TPT1 (tumor protein, translationally-controlled 1)
- MT2A (metallothionein 2A)
- HSP90B1 (heat shock protein 90 beta family member 1)
- POTEF (POTE ankyrin domain family member F)
- RPL26 (ribosomal protein L26)
- MT1X (metallothionein 1X)
- RPS2 (ribosomal protein S2)
- ITGB1 (integrin subunit beta 1)
- KTN1 (kinectin 1)
- RAI1 (retinoic acid induced 1)
- CENPF (centromere protein F)
- HSP90AB1 (heat shock protein 90 alpha family class B member 1)
- HNRNPA2B1 (heterogeneous nuclear ribonucleoprotein A2/B1)
- RPS12 (ribosomal protein S12)
- CLTC (clathrin heavy chain)
- TMEM41B (transmembrane protein 41B)
- USP34 (ubiquitin specific peptidase 34)
- ERRFI1 (ERBB receptor feedback inhibitor 1)
- ERO1A (endoplasmic reticulum oxidoreductase 1 alpha)
- PTPN12 (protein tyrosine phosphatase non-receptor type 12)
- HSPA9 (heat shock protein family A (Hsp70) member 9)
- IGF2BP3 (insulin like growth factor 2 mRNA binding protein 3)
- ADAM17 (ADAM metallopeptidase domain 17)
- PABPC1 (poly(A) binding protein cytoplasmic 1)
- PRRC2C (proline rich coiled-coil 2C)
- FLNB (filamin B)
- SLC20A1 (solute carrier family 20 member 1)
- SYNCRIP (synaptotagmin binding cytoplasmic RNA interacting protein)
- RPS6 (ribosomal protein S6)
- RTN4 (reticulon 4)
- HSPA8 (heat shock protein family A (Hsp70) member 8)
- HSP90AA1 (heat shock protein 90 alpha family class A member 1)
- SPRY4 (sprouty RTK signaling antagonist 4)
- NUCKS1 (nuclear casein kinase and cyclin dependent kinase substrate 1)
- PPP2R2A (protein phosphatase 2 regulatory subunit Balpha)
- NUP58 (nucleoporin 58)
- NAMPT (nicotinamide phosphoribosyltransferase)
- SLC4A7 (solute carrier family 4 member 7)
- ZFAND3 (zinc finger AN1-type containing 3)
- SET (SET nuclear proto-oncogene)
- KPNA4 (karyopherin subunit alpha 4)
- LOC112694756 (uncharaterized LOC112694756)
- SRGAP1 (SLIT-ROBO Rho GTPase activating protein 1)
- TFPI (tissue factor pathway inhibitor)
- HNRNPU (heterogeneous nuclear ribonucleoprotein U)
- UAP1 (UDP-N-acetylglucosamine pyrophosphorylase 1)
- MAP1LC3B (microtubule associated protein 1 light chain 3 beta)
- GARS1 (glycyl-tRNA synthetase 1)
- ZEB1 (zinc finger E-box binding homeobox 1)
- RPLP0 (ribosomal protein lateral stalk subunit P0)
- KMT2E (lysine methyltransferase 2E (inactive))
- CSDE1 (cold shock domain containing E1)
- RPL12 (ribosomal protein L12)
- RBM39 (RNA binding motif protein 39)
- CNBP (CCHC-type zinc finger nucleic acid binding protein)
- ASAP1 (ArfGAP with SH3 domain, ankyrin repeat and PH domain 1)
- LDHA (lactate dehydrogenase A)
- S100A6 (S100 calcium binding protein A6)
- RPL36A (ribosomal protein L36a)
- TRIP12 (thyroid hormone receptor interactor 12)
- XPO1 (exportin 1)
- RPL37 (ribosomal protein L37)
- BZW1 (basic leucine zipper and W2 domains 1)
- PTMA (prothymosin alpha)
- MKI67 (marker of proliferation Ki-67)
- RPS3 (ribosomal protein S3)
- HPCAL1 (hippocalcin like 1)
- TRA2B (transformer 2 beta homolog)
- SERINC1 (serine incorporator 1)
- CNOT1 (CCR4-NOT transcription complex subunit 1)
- MIB1 (MIB E3 ubiquitin protein ligase 1)
- GSK3B (glycogen synthase kinase 3 beta)
- RASAL2 (RAS protein activator like 2)
- NAP1L1 (nucleosome assembly protein 1 like 1)
- UBC (ubiquitin C)
- CKAP5 (cytoskeleton associated protein 5)
- AP2B1 (adaptor related protein complex 2 subunit beta 1)
- ATP13A3 (ATPase 13A3)
- RPS23 (ribosomal protein S23)
- BMERB1 (bMERB domain containing 1)
- PRKDC (protein kinase, DNA-activated, catalytic subunit)
- ACTR2 (actin related protein 2)
- NIPBL (NIPBL cohesin loading factor)
- EIF4A1 (eukaryotic translation initiation factor 4A1)
- FBXO11 (F-box protein 11)
- RSRC2 (arginine and serine rich coiled-coil 2)
- ASAP2 (ArfGAP with SH3 domain, ankyrin repeat and PH domain 2)
- PUM2 (pumilio RNA binding family member 2)
- MATR3 (matrin 3)
- CDCP1 (CUB domain containing protein 1)
- MIS18BP1 (MIS18 binding protein 1)
- CCDC47 (coiled-coil domain containing 47)
- SERPINB1 (serpin family B member 1)
- ZFR (zinc finger RNA binding protein)
- RAPGEF6 (Rap guanine nucleotide exchange factor 6)
- WDR43 (WD repeat domain 43)
